Organism: Homo sapiens
Source: Harmonizome dataset LINCS L1000 CMAP Chemical Perturbation Consensus Signatures
Set type: small molecule perturbation
Association: gene-small molecule associations by differential expression of gene following small molecule perturbation
Measurement: gene expression by L1000 assay

Increased expression (6):
FBXO11, EPHB2, BMP4, GEMIN8, MED18, TBX2

Decreased expression (2):
- SNAP25 (synaptosome associated protein 25)
- E2F2 (E2F transcription factor 2)

Gene set: naloxone-benzoylhydrazone
